Organism: Homo sapiens
Source: Harmonizome dataset CMAP Signatures of Differentially Expressed Genes for Small Molecules
Set type: small molecule perturbation
Association: gene-small molecule associations by differential expression of gene following small molecule perturbation
Measurement: gene expression by microarray

Increased expression (98):
- ABCD4 (ATP binding cassette subfamily D member 4)
- ACOX3 (acyl-CoA oxidase 3, pristanoyl)
- AGFG2 (ArfGAP with FG repeats 2)
- AMDHD2 (amidohydrolase domain containing 2)
- ANO10 (anoctamin 10)
- APOC1 (apolipoprotein C1)
- APOL2 (apolipoprotein L2)
- APOOL (apolipoprotein O like)
- ARID4A (AT-rich interaction domain 4A)
- ATP2B4 (ATPase plasma membrane Ca2+ transporting 4)
- B3GAT3 (beta-1,3-glucuronyltransferase 3)
- B4GALNT1 (beta-1,4-N-acetyl-galactosaminyltransferase 1)
- C4BPA (complement component 4 binding protein alpha)
- CD5 (CD5 molecule)
- CEP57 (centrosomal protein 57)
- CHAC1 (ChaC glutathione specific gamma-glutamylcyclotransferase 1)
- CHN1 (chimerin 1)
- CIAO1 (cytosolic iron-sulfur assembly component 1)
- CNNM4 (cyclin and CBS domain divalent metal cation transport mediator 4)
- CREBZF (CREB/ATF bZIP transcription factor)
- CTAGE9 (CTAGE family member 9)
- CYP2B7P (cytochrome P450 family 2 subfamily B member 7, pseudogene)
- CYP2D6 (cytochrome P450 family 2 subfamily D member 6 (gene/pseudogene))
- DDIT4 (DNA damage inducible transcript 4)
- DGCR11 (DiGeorge syndrome critical region gene 11)
- DLG3 (discs large MAGUK scaffold protein 3)
- EFNB3 (ephrin B3)
- ERCC1 (ERCC excision repair 1, endonuclease non-catalytic subunit)
- GP2 (glycoprotein 2)
- GSTCD (glutathione S-transferase C-terminal domain containing)
- GULP1 (GULP PTB domain containing engulfment adaptor 1)
- HERPUD1 (homocysteine inducible ER protein with ubiquitin like domain 1)
- HLA-G (major histocompatibility complex, class I, G)
- HUWE1 (HECT, UBA and WWE domain containing E3 ubiquitin protein ligase 1)
- IFRD1 (interferon related developmental regulator 1)
- IL1RAPL2 (interleukin 1 receptor accessory protein like 2)
- JPT2 (Jupiter microtubule associated homolog 2)
- KIF18A (kinesin family member 18A)
- KIF5A (kinesin family member 5A)
- LIAS (lipoic acid synthetase)
- LRRC61 (leucine rich repeat containing 61)
- MAP4 (microtubule associated protein 4)
- MAPT (microtubule associated protein tau)
- MEAK7 (MTOR associated protein MEAK7)
- MED9 (mediator complex subunit 9)
- MRC2 (mannose receptor C-type 2)
- MVK (mevalonate kinase)
- NADK (NAD kinase)
- NCR2 (natural cytotoxicity triggering receptor 2)
- NELL2 (neural EGFL like 2)
- NUDT2 (nudix hydrolase 2)
- OBSL1 (obscurin like cytoskeletal adaptor 1)
- OVGP1 (oviductal glycoprotein 1)
- PBX2 (PBX homeobox 2)
- PCGF1 (polycomb group ring finger 1)
- PCMTD2 (protein-L-isoaspartate (D-aspartate) O-methyltransferase domain containing 2)
- PCOTH (prostate and testis expressed opposite C1QTNF9B and MIPEP)
- PFKFB2 (6-phosphofructo-2-kinase/fructose-2,6-biphosphatase 2)
- PHOX2A (paired like homeobox 2A)
- PITPNM1 (phosphatidylinositol transfer protein membrane associated 1)
- PKNOX2 (PBX/knotted 1 homeobox 2)
- PLAUR (plasminogen activator, urokinase receptor)
- PLCD1 (phospholipase C delta 1)
- PLIN2 (perilipin 2)
- PMAIP1 (phorbol-12-myristate-13-acetate-induced protein 1)
- PPARD (peroxisome proliferator activated receptor delta)
- PPFIA3 (PPFI scaffold protein A3)
- QDPR (quinoid dihydropteridine reductase)
- RAB29 (RAB29, member RAS oncogene family)
- RGS11 (regulator of G protein signaling 11)
- RNF141 (ring finger protein 141)
- RNF216 (ring finger protein 216)
- RPS2 (ribosomal protein S2)
- RPS6KC1 (ribosomal protein S6 kinase C1)
- SGK2 (serum/glucocorticoid regulated kinase 2)
- SIDT2 (SID1 transmembrane family member 2)
- SIL1 (SIL1 nucleotide exchange factor)
- SIRPA (signal regulatory protein alpha)
- SMURF1 (SMAD specific E3 ubiquitin protein ligase 1)
- SNX1 (sorting nexin 1)
- STAU2 (staufen double-stranded RNA binding protein 2)
- TBL1X (transducin beta like 1 X-linked)
- TCP11L1 (t-complex 11 like 1)
- TFAP4 (transcription factor AP-4)
- THY1 (Thy-1 cell surface antigen)
- TIMM44 (translocase of inner mitochondrial membrane 44)
- TLE1 (TLE family member 1, transcriptional corepressor)
- TPST2 (tyrosylprotein sulfotransferase 2)
- TRAM2 (translocation associated membrane protein 2)
- TSC22D3 (TSC22 domain family member 3)
- TSHB (thyroid stimulating hormone subunit beta)
- TTLL4 (tubulin tyrosine ligase like 4)
- TUBA4B (tubulin alpha 4b)
- UBA3 (ubiquitin like modifier activating enzyme 3)
- ULBP1 (UL16 binding protein 1)
- VRK3 (VRK serine/threonine kinase 3)
- WDR46 (WD repeat domain 46)
- ZNF446 (zinc finger protein 446)

Decreased expression (97):
- ACYP2 (acylphosphatase 2)
- AEN (apoptosis enhancing nuclease)
- AMN (amnion associated transmembrane protein)
- APCS (amyloid P component, serum)
- ARHGEF6 (Rac/Cdc42 guanine nucleotide exchange factor 6)
- ARMC7 (armadillo repeat containing 7)
- BCL2L14 (BCL2 like 14)
- C1orf105 (chromosome 1 open reading frame 105)
- C2 (complement C2)
- C2CD5 (C2 calcium dependent domain containing 5)
- CA11 (carbonic anhydrase 11 (inactive))
- CAMKV (CaM kinase like vesicle associated)
- CARS2 (cysteinyl-tRNA synthetase 2, mitochondrial)
- CCNE1 (cyclin E1)
- CETN1 (centrin 1)
- CHRNB2 (cholinergic receptor nicotinic beta 2 subunit)
- CIC (capicua transcriptional repressor)
- CLSTN2 (calsyntenin 2)
- CNPY3 (canopy FGF signaling regulator 3)
- COPZ2 (coat protein complex I subunit zeta 2)
- CST8 (cystatin 8)
- CTNNBIP1 (catenin beta interacting protein 1)
- CWF19L1 (CWF19 like cell cycle control factor 1)
- CYP17A1 (cytochrome P450 family 17 subfamily A member 1)
- DHCR24 (24-dehydrocholesterol reductase)
- DPEP1 (dipeptidase 1)
- DRP2 (dystrophin related protein 2)
- DUSP22 (dual specificity phosphatase 22)
- EGLN1 (egl-9 family hypoxia inducible factor 1)
- FAM153A (family with sequence similarity 153 member A)
- FGD1 (FYVE, RhoGEF and PH domain containing 1)
- GMIP (GEM interacting protein)
- GNB3 (G protein subunit beta 3)
- GNRH2 (gonadotropin releasing hormone 2)
- GPR21 (G protein-coupled receptor 21)
- GPX2 (glutathione peroxidase 2)
- GRIA4 (glutamate ionotropic receptor AMPA type subunit 4)
- H3C12 (H3 clustered histone 12)
- HOOK1 (hook microtubule tethering protein 1)
- IKZF5 (IKAROS family zinc finger 5)
- IRF7 (interferon regulatory factor 7)
- KIR2DL3 (killer cell immunoglobulin like receptor, two Ig domains and long cytoplasmic tail 3)
- KLF7 (KLF transcription factor 7)
- KLHL28 (kelch like family member 28)
- KLHL3 (kelch like family member 3)
- LENEP (lens epithelial protein)
- LHX6 (LIM homeobox 6)
- LY6G6C (lymphocyte antigen 6 family member G6C)
- MAMLD1 (mastermind like domain containing 1)
- MAP3K2 (mitogen-activated protein kinase kinase kinase 2)
- MLXIPL (MLX interacting protein like)
- MRTO4 (MRT4 homolog, ribosome maturation factor)
- NAA80 (N-alpha-acetyltransferase 80, NatH catalytic subunit)
- NAGPA (N-acetylglucosamine-1-phosphodiester alpha-N-acetylglucosaminidase)
- NBEAL2 (neurobeachin like 2)
- NPPA (natriuretic peptide A)
- NXPH3 (neurexophilin 3)
- OVOL1 (ovo like transcriptional repressor 1)
- P3H4 (prolyl 3-hydroxylase family member 4 (inactive))
- PDZD7 (PDZ domain containing 7)
- PHC1 (polyhomeotic homolog 1)
- PIK3C2B (phosphatidylinositol-4-phosphate 3-kinase catalytic subunit type 2 beta)
- PLCXD1 (phosphatidylinositol specific phospholipase C X domain containing 1)
- POM121 (POM121 transmembrane nucleoporin)
- PRAMEF11 (PRAME family member 11)
- PRKCZ (protein kinase C zeta)
- PUS7L (pseudouridine synthase 7 like)
- PWP2 (PWP2 small subunit processome component)
- PYHIN1 (pyrin and HIN domain family member 1)
- QRICH1 (glutamine rich 1)
- RASL10A (RAS like family 10 member A)
- RASSF1 (Ras association domain family member 1)
- RBM41 (RNA binding motif protein 41)
- REV3L (REV3 like, DNA directed polymerase zeta catalytic subunit)
- RFNG (RFNG O-fucosylpeptide 3-beta-N-acetylglucosaminyltransferase)
- RIPK1 (receptor interacting serine/threonine kinase 1)
- RXRG (retinoid X receptor gamma)
- SCAMP4 (secretory carrier membrane protein 4)
- SH2D2A (SH2 domain containing 2A)
- SLC16A6 (solute carrier family 16 member 6)
- SLC67A1-AS (SLC67A1 antisense RNA)
- SNX6 (sorting nexin 6)
- SPON2 (spondin 2)
- TANC2 (tetratricopeptide repeat, ankyrin repeat and coiled-coil containing 2)
- TCN1 (transcobalamin 1)
- TMCC2 (transmembrane and coiled-coil domain family 2)
- TNS3 (tensin 3)
- TP53BP1 (tumor protein p53 binding protein 1)
- TRPC4AP (transient receptor potential cation channel subfamily C member 4 associated protein)
- WDR13 (WD repeat domain 13)
- XDH (xanthine dehydrogenase)
- ZBED1 (zinc finger BED-type containing 1)
- ZFHX4 (zinc finger homeobox 4)
- ZNF143 (zinc finger protein 143)
- ZNF276 (zinc finger protein 276)
- ZNF428 (zinc finger protein 428)
- ZNF480 (zinc finger protein 480)

Gene list: 5666823-609
